# Dichlorphenamide

Organism: Homo sapiens
Source: Enrichr library Proteomics Drug Atlas 2023
Set type: proteins whose abundance changes after treatment with a compound
Resource: https://www.nature.com/articles/s41587-022-01539-0

Up-regulated or higher (147):
- ZNF92 (zinc finger protein 92)
- CEP63 (centrosomal protein 63)
- ZNF721 (zinc finger protein 721)
- ZNF594 (zinc finger protein 594)
- TKFC (triokinase and FMN cyclase)
- CDC26 (cell division cycle 26)
- GINS4 (GINS complex subunit 4)
- RABEP2 (rabaptin, RAB GTPase binding effector protein 2)
- HOXA9 (homeobox A9)
- CCDC150 (coiled-coil domain containing 150)
- SPC24 (SPC24 component of NDC80 kinetochore complex)
- CCDC112 (coiled-coil domain containing 112)
- BHLHA15 (basic helix-loop-helix family member a15)
- LRP5 (LDL receptor related protein 5)
- TMEM87B (transmembrane protein 87B)
- PFDN1 (prefoldin subunit 1)
- PLEC (plectin)
- RUBCN (rubicon autophagy regulator)
- PRR3 (proline rich 3)
- ANKRD36C (ankyrin repeat domain 36C)
- NCAM1 (neural cell adhesion molecule 1)
- NEIL1 (nei like DNA glycosylase 1)
- LGALSL (galectin like)
- WDR24 (WD repeat domain 24)
- METRN (meteorin, glial cell differentiation regulator)
- SLC3A2 (solute carrier family 3 member 2)
- ZNF799 (zinc finger protein 799)
- ZNF428 (zinc finger protein 428)
- RMI2 (RecQ mediated genome instability 2)
- RIBC2 (RIB43A domain with coiled-coils 2)
- SGCB (sarcoglycan beta)
- TIMM22 (translocase of inner mitochondrial membrane 22)
- MAP3K1 (mitogen-activated protein kinase kinase kinase 1)
- AMPD1 (adenosine monophosphate deaminase 1)
- ZNF417 (zinc finger protein 417)
- COL17A1 (collagen type XVII alpha 1 chain)
- COQ2 (coenzyme Q2, polyprenyltransferase)
- ZNF503 (zinc finger protein 503)
- RARG (retinoic acid receptor gamma)
- ZKSCAN2 (zinc finger with KRAB and SCAN domains 2)
- FBXO44 (F-box protein 44)
- HES1 (hes family bHLH transcription factor 1)
- C2CD4C (C2 calcium dependent domain containing 4C)
- KLHL9 (kelch like family member 9)
- S100A14 (S100 calcium binding protein A14)
- HNRNPA1 (heterogeneous nuclear ribonucleoprotein A1)
- LCORL (ligand dependent nuclear receptor corepressor like)
- PIP (prolactin induced protein)
- ZNF14 (zinc finger protein 14)
- MIPOL1 (mirror-image polydactyly 1)
- TNFAIP1 (TNF alpha induced protein 1)
- MORC4 (MORC family CW-type zinc finger 4)
- CCDC85B (coiled-coil domain containing 85B)
- PML (PML nuclear body scaffold)
- PGK2 (phosphoglycerate kinase 2)
- RCAN3 (regulator of calcineurin 3)
- PHC1 (polyhomeotic homolog 1)
- SULF2 (sulfatase 2)
- DERPC (DERPC proline and glycine rich nuclear protein)
- GPANK1 (G-patch domain and ankyrin repeats 1)
- GALNT18 (polypeptide N-acetylgalactosaminyltransferase 18)
- APEX2 (apurinic/apyrimidinic endodeoxyribonuclease 2)
- CELSR2 (cadherin EGF LAG seven-pass G-type receptor 2)
- MTFR1 (mitochondrial fission regulator 1)
- RALGAPA2 (Ral GTPase activating protein catalytic subunit alpha 2)
- ADGRF1 (adhesion G protein-coupled receptor F1)
- TIMM8B (translocase of inner mitochondrial membrane 8 homolog B)
- JPT1 (Jupiter microtubule associated homolog 1)
- GLI2 (GLI family zinc finger 2)
- ADPRH (ADP-ribosylarginine hydrolase)
- ZNF317 (zinc finger protein 317)
- ETS2 (ETS proto-oncogene 2, transcription factor)
- DOLPP1 (dolichyldiphosphatase 1)
- SERF2 (small EDRK-rich factor 2)
- MCFD2 (multiple coagulation factor deficiency 2, ER cargo receptor complex subunit)
- UHMK1 (U2AF homology motif kinase 1)
- NENF (neudesin neurotrophic factor)
- HIF1A (hypoxia inducible factor 1 subunit alpha)
- RITA1 (RBPJ interacting and tubulin associated 1)
- PLEKHG1 (pleckstrin homology and RhoGEF domain containing G1)
- PSMD4 (proteasome 26S subunit ubiquitin receptor, non-ATPase 4)
- DXO (decapping exoribonuclease)
- ZNF511 (zinc finger protein 511)
- KDM5D (lysine demethylase 5D)
- ZNF600 (zinc finger protein 600)
- ATG101 (autophagy related 101)
- RARA (retinoic acid receptor alpha)
- PTPRD (protein tyrosine phosphatase receptor type D)
- PLEKHG2 (pleckstrin homology and RhoGEF domain containing G2)
- RPL31 (ribosomal protein L31)
- RPL23 (ribosomal protein L23)
- AZGP1 (alpha-2-glycoprotein 1, zinc-binding)
- MED10 (mediator complex subunit 10)
- CBX7 (chromobox 7)
- ATP5PF (ATP synthase peripheral stalk subunit F6)
- SH2B2 (SH2B adaptor protein 2)
- MPP2 (MAGUK p55 scaffold protein 2)
- RIN3 (Ras and Rab interactor 3)
- RP9 (RP9 pre-mRNA splicing factor)
- XBP1 (X-box binding protein 1)
- PLAUR (plasminogen activator, urokinase receptor)
- STK16 (serine/threonine kinase 16)
- NABP2 (nucleic acid binding protein 2)
- SMARCD3 (SWI/SNF related BAF chromatin remodeling complex subunit D3)
- KPNA5 (karyopherin subunit alpha 5)
- FASTK (Fas activated serine/threonine kinase)
- CALM2 (calmodulin 2)
- PIP4P2 (phosphatidylinositol-4,5-bisphosphate 4-phosphatase 2)
- UQCRH (ubiquinol-cytochrome c reductase hinge protein)
- AP5M1 (adaptor related protein complex 5 subunit mu 1)
- ASTE1 (asteroid structure-specific endonuclease 1)
- ALK (ALK receptor tyrosine kinase)
- BNIP2 (BCL2 interacting protein 2)
- ENO1 (enolase 1)
- TIGD5 (tigger transposable element derived 5)
- ZBTB38 (zinc finger and BTB domain containing 38)
- CHCHD4 (coiled-coil-helix-coiled-coil-helix domain containing 4)
- PPHLN1 (periphilin 1)
- FBXO34 (F-box protein 34)
- KMT2E (lysine methyltransferase 2E (inactive))
- ARHGEF39 (Rho guanine nucleotide exchange factor 39)
- ZNF525 (zinc finger protein 525)
- RPLP1 (ribosomal protein lateral stalk subunit P1)
- ERCC8 (ERCC excision repair 8, CSA ubiquitin ligase complex subunit)
- FBXL17 (F-box and leucine rich repeat protein 17)
- SLC66A2 (solute carrier family 66 member 2)
- ADIRF (adipogenesis regulatory factor)
- BSN (bassoon presynaptic cytomatrix protein)
- PTTG1IP (PTTG1 interacting protein)
- YAP1 (Yes1 associated transcriptional regulator)
- CCDC102A (coiled-coil domain containing 102A)
- SPIN2B (spindlin family member 2B)
- TRMT44 (tRNA methyltransferase 44 homolog)
- MEF2A (myocyte enhancer factor 2A)
- IL17RB (interleukin 17 receptor B)
- SPRTN (SprT-like N-terminal domain)
- SNX29 (sorting nexin 29)
- DUSP11 (dual specificity phosphatase 11)
- HSBP1 (heat shock factor binding protein 1)
- SUPT3H (SPT3 homolog, SAGA and STAGA complex component)
- RNF2 (ring finger protein 2)
- DNAH1 (dynein axonemal heavy chain 1)
- CACNA1E (calcium voltage-gated channel subunit alpha1 E)
- FAM241A (family with sequence similarity 241 member A)
- CAMKMT (calmodulin-lysine N-methyltransferase)
- TRANK1 (tetratricopeptide repeat and ankyrin repeat containing 1)
- MAP3K5 (mitogen-activated protein kinase kinase kinase 5)

Down-regulated or lower (144):
PDE2A SAXO6 DCAF5 CPEB3 ITFG2 TMEM192 FEM1C GK5 SYNE4 NPHP1 FUNDC1 ASH1L AREL1 PHF1 NAV2 PSEN2 ABCA12 IRF7 TRIM68 ZBTB17 WWOX SERPINI1 ENOX1 SPIDR MED29
DNPEP APOB ERBB3 LINS1 VCF1 ATP9B RAB11FIP2 TM7SF3 OSBPL7 CNTNAP1 RWDD2A ZSCAN32 BLOC1S3 PLAUR SPPL2A CLCN3 CES2 KCTD12 MYL3 DPP4 OTC IGFBP5 ATG10 F2RL1 PRICKLE3
DHRS2 MT2A PLAAT3 CSNK1G2 SCAND1 STYX PLEKHH1 RELCH ZNF724 PLA2G6 PRUNE2 IRF6 TMEM41B DSCAM GRAMD4 CYBA RPUSD1 SCD LRP12 PLD6 SCARA3 SMAP1 PRKCH KLHL23 CKM
MYO18B SLC39A8 PIP5K1C MARCKS HEXIM2 HNF4A EIF4EBP2 AMN1 TUBAL3 GPR161 MIEF1 ZFP62 PIGU SLC11A2 FRRS1 KDM4D ECM1 OSBPL1A TIMP1 RNF130 ARID3A TAF1L PTGES ADGRV1 ADGRE2
SLC26A6 MPV17L2 PABPN1 EPDR1 SLC6A8 DGAT1 GRB10 PDE7A CERK NDFIP2 COA4 KDELR3 ORMDL1 ZCCHC14 TMEM160 S100A5 UBE2L6 TTYH2 FBXL3 KCTD21 QTGAL NDFIP1 SELENOW GUK1 MFSD6
AFF3 CDC25A SHC4 SPATA2 ZNF275 ABHD17B SGMS2 DOCK10 CLASP2 ZNF618 PCNX1 KLF4 JMJD4 PHLDB3 FAM89A PARP8 POLQ PEX7 RNF170
